# RANBP3

Organism: Homo sapiens
Source: CM4AI KOLF21J CRISPRi Gene Perturbation Atlas, Harmonizome

Up-regulated genes (26):
ACTR6, TLR2, ADAM2, CD8B, LIPH, EGR3, FAM78A, GMCL2, SPEF2, TMEM82, ZNF512, ACOX2, TSPAN32, AP5S1, ZBTB7B, TAS2R19, RABGEF1, ANXA8, SLC22A6, C8orf89, WFDC2, SAXO5, POLR2J2, HLA-DMB, LRRC36,
DMRT1
